# CPC006 OV7 6H-manumycin a-9.08

Organism: Homo sapiens
Source: Enrichr library LINCS L1000 Chem Pert
Set type: genes differentially expressed after treatment with a drug or compound
Resource: https://clue.io/

Up-regulated or higher (132):
AAK1, ABCD3, ACADL, ADARB1, AGBL5, AK2, AKAP8L, AKAP9, AMT, AMZ2, ANK1, AP3S2, APEH, APOE, AQP1, ASPH, ASRGL1, ATG4B, ATP2A3, ATP2B2, ATP6V1E1, BAP1, BBX, BEX4, BMP8A,
BNC2, BSPRY, BTD, C5, C6orf62, CASP1, CCHCR1, CCL25, CD24, CDC40, CEACAM7, CEP170, CHAF1B, CHMP6, CIAO3, CLEC16A, CNGB3, COL11A2, COMMD4, COPS7A, CORO1A, CRB1, CROCC, CRTAP, CXCL9,
CYLD, DICER1, DNAI2, DYRK1B, E2F2, EDDM3A, EML3, ERG, FAM215A, FKBP1A, FNBP1, FOSL2, GADD45A, GAPDH, GDI2, GOLGB1, GPR22, GTPBP4, HADHA, HEMK1, HEXIM1, HGFAC, HOXB8, HSP90B1, HSPH1,
IGFBP1, IGHM, IQCH, ISOC1, ITGB3, ITGB4, KIF5C, KLHL21, KNL1, KXD1, MAP2K2, MELK, MNAT1, MPIG6B, MRPL11, MTMR7, NALF2, NCR3, NEU2, NOP16, NPFFR1, NPY, NREP, NUSAP1, PHGDH,
PIP4K2C, PLCB3, POLD4, POLE2, PPID, PPIG, PTK2B, PTMA, PTPRJ, RAB11FIP2, RBM15B, RETREG2, RFC2, RFC5, RHOV, RITA1, SMG7-AS1, SMYD3, ST18, TAF4, TBC1D9, TEX41, TGM3, TSEN2, UBE3B,
UBQLN2, VWA7, YJU2, ZMIZ1, ZNF16, ZNF512B, ZNF586

Down-regulated or lower (92):
ABCC6 ABCC8 ABI2 ACOX1 AHR AICDA AKAP9 ALDH3B1 AQP4 ARHGDIB ARHGEF17 ARID5B ARTN ASAH1 ASAP2 ASF1B ASMT ATP2B1 ATP6V0E1 AURKA BAD BAHCC1 BAZ2A BCAT1 BCL2
BEND5 BHLHE40 C2CD2 C2orf72 CD209 CD47 CDC16 CEP164 CEP97 CGGBP1 CHIC2 CLDN7 CLDN9 CLN8 COPZ1 CPSF7 DAXX DCTN1 ELSPBP1 EPB41L2 EPOR ERAP1 ERG28 ETF1 EVC
FGA FOXD2 GPATCH3 GPR135 HLA-DRA HUS1 ID3 ID4 IFT81 IGHM IMPDH1 IREB2 ITIH4 JAG2 KCNF1 KCNK5 LINC01565 LSR MLX MYL9 NRP1 OGT PADI3 PEX1 PRPF18
PRR5 PSME2 PTPN21 RAC2 RELB RRP1B SCRN1 SHB SNHG20 STAT5B TGFB1 UBE3C WSB1 XBP1 ZNF79 ZNHIT2 ZNHIT6
